# Ribosome Fragile Brain Cortex GSE140565 3

Organism: Mus musculus
Source: Enrichr library RNAseq Automatic GEO Signatures Mouse
Set type: genes differentially expressed between conditions of a GEO RNA-seq study

Up-regulated or higher (250):
1700102P08Rik, 2410004B18Rik, Abhd3, Anapc15, Antxr2, Apoe, Aqp4, Arhgap4, Bdnf, Btaf1, Cacybp, Calm3, Calr, Cavin3, Ccdc28b, Ccn2, Ccng1, Ccng2, Cept1, Cers5, Cfap54, Chmp5, Chordc1, Clcn4, Coq2,
CR974586.1, Creb3, Creb5, Creld2, Crem, Ctss, Dio2, Dnah14, Dusp4, Dynll1, Eef1a1, Eef1g, Elof1, Ensa, Fabp7, Fam114a2, Fcgr3, Fosb, Fosl2, Gadd45a, Gadd45b, Gem, Glns-ps1, Glra3, Gm10045,
Gm10240, Gm10335, Gm13370, Gm13493, Gm14111, Gm14165, Gm14410, Gm14434, Gm15500, Gm1818, Gm18537, GM20425, Gm3373, Gm4149, Gm43064, Gm4332, GM43796, Gm5075, Gm5944, Gm6061, Gm6166, Gm6311, Gm6645, Gm7331, Gm7536,
Gm7899, Gm8186, Gm8326, Gm8355, Gm8615, Gm9726, Gm9800, Gm9843, Gpatch11, Gpx1, H2ac13, H2ac25, H2af-ps2, H2bc26, H2bc7, H4c18, H4c9, Hax1, Herpud1, Hes5, Hexa, Homer1, Hopx, Hsp90b1, Hspa5,
Hspa8, Idi1-ps1, Ier5, Igtp, Imp4, Insyn2b, Itgb1, Kcnh8, Lipg, Lsm11, Manf, Mas1, Medag, Mettl3, Mlc1, Mmp14, Mrpl34, Mrpl46, Mrpl55, Mrps12, Myl12a, Myl6, Nab2, Ndufa3, Ndufb9,
Ndufs7, Nme2, Nnat, Nop10, Npffr1, Npffr2, Nptx2, Nr4a3, Nrn1, Nup54, Ostc, P4ha1, Pagr1a, Pcdhb6, Pcdhb7, Pcsk1, Pdia4, Pdia6, Pif1, Pop5, Ppihl, Ppp1r3c, Prkag1, Rack1, Ralb,
Rbis, Rce1, Rgs2, Rnaset2a, Rnd3, Rpl10, Rpl10a-ps1, Rpl11, Rpl12, Rpl13, Rpl13a, Rpl17, Rpl18a, Rpl19, Rpl21, Rpl23, Rpl27a, Rpl3, Rpl3-ps1, Rpl30-ps9, Rpl32, Rpl35rt, Rpl36al, Rpl37, Rpl38,
Rpl4, Rpl41, Rpl5, Rpl7, Rpl9-ps6, Rplp0, Rplp1rt, Rpn1, Rps12-ps3, Rps15a-ps7, Rps2, Rps20, Rps21, Rps23, Rps23-ps1, Rps24, Rps27rt, Rps28, Rps29, Rps3, Rps3a1, Rps5, Rps6ka6, Rps7-ps3, Rps8,
Rps9, Rpsa, S100b, Samd15, Saraf, Scarb2, Scg2, Sdad1, Sdf2l1, Septin11, Serp2, Sft2d1rt, Slc16a1, Slc1a3, Slco1c1, Sparcl1, Spry4, Srrt, Srsf7, Stbd1, Tagln3, Tcp1, Tdg-ps, Tdg-ps2, Tent5a,
Timm22, Tmbim4, Tmem126b, Tmem33, Tnc, Trim43a, Trmt112-ps2, Uba6, Ubb, Ublcp1, Uhrf2, Uqcr10, Uqcr11, Uqcrh, Use1, Vti1b, Vxn, Wdr74, Xlr3a, Xlr3b, Xlr3c, Ywhaq-ps3, Zfp101, Zfp428, Zfp715

Down-regulated or lower (250):
Zfp335, Zbtb7a, Tns1, Iglon5, Ntn5, Gm9385, Setd1b, Slc60a1, Nlgn2, Gm5564, Zfp831, Dicer1, Slc9a1, Gm5746, Gm3883, Pdzd2, Wiz, Arhgef10l, Gm13722, Ttc28, Tgfbrap1, Pitpnm2, Heg1, Git1, Hdac7,
Adgrb2, Gm3164, Kcnj11, Cdk5r2, Potefam3a, Nt5dc3, Gm43655, Auts2, Mllt6, Whrn, Foxp4, Gm37515, Foxk1, Foxg1, Dlgap3, Zfpm1, Myh8, Kcnmb1, Wasf3, Adgrl1, H1f10, Lmtk3, Pde4a, Micall1, Fgf1,
Lmtk2, Map3k9, Hivep3, Obscn, Mast4, Pcnx3, Prr12, Bicra, Gm6480, Nav2, RP24-347O5.11, Col1a1, Hmgn2-ps, Cacna1g, Gm28362, Dab2ip, Tdg, Syn3, Shank1, Gm14719, E2f1, Mast3, Gm5069, Usp2, Bsn,
Ubap2, D3Ertd751e, Hmgb1-rs17, Tnnc1, Sytl2, 2900026A02Rik, Map7d1, Gm37102, Cited4, Cacna1a, Satb2, Gm45038, Atxn2, 3110053B16Rik, Tmem108, Gm6356, Aatk, Id2, Slco1a6, Kitl, Gm42857, Dbp, Ttbk1, Rpl21-ps15, Scrt1,
Brpf3, Triml1, Etl4, Msi1, Dyrk1b, D630045J12Rik, Pou3f3, Pabpc1l2a, Arnt2, Amd-ps4, Stac2, Shank2, Crebbp, Gm2163, Zdhhc8, Olfm2, Mmp12, Bahcc1, Tbr1, Zfp125, Mrgprc2-ps, Mast2, Ddit4l, Phf12, Atn1,
Camk2a, Gm42785, Speg, Cplx1, Grik4, Slco6c1, Scaf1, Sorbs2, Nrxn2, Skint4, Gm6501, Kcnc3, Srcap, AC182748.3, Ahdc1, Gm9311, Prrc2a, Or51e2, Iqsec2, Cic, Agap2, Nova2, Gm43664, Grk1, Gm21985,
Nr1d1, Gm28661, Cacna1i, Nup214, Gm9762, Tacc2, Crtc1, Zbtb25, Treml6, Igsf9b, Bcl9l, Iqsec3, Rnf208, Tnk2, Zmiz2, Zfp865, Coro2b, Grip2, Gm6728, Nrgn, Ctif, Osbpl10, Inf2, Hlf, Olig2,
Smarce1-ps1, Map1a, Gm8956, Ehd3, Dscaml1, Nfic, Tox, Rps6ka4, Gsk3a, Syt2, Hr, Cdk18, Zeb2, Trim8, Dagla, Rasl12, Ctnnd2, Ksr2, Prrc2b, Parvb, Gm5431, Sipa1l3, Plbd2, Stard8, Ppargc1a,
Ulk1, Ssh1, Sox10, Gm18791, Arhgap33, Syngap1, Srrm4, Tshz3, Sobp, Gm44984, Arhgap39, Ajm1, Camta2, Arhgap35, Shank3, Fmr1, Zfp609, Vwa5b2, Wnk2, Rslcan18, Arhgap32, Arid1a, Tnrc18, Or51ab3, RP23-179K7.3,
Tet1, Frmpd3, Hsd3b2, Nckap5l, Cux2, Gm16523, Rapgef1, Rpl17-ps10, Epha8, Zfp488, Ncoa6, Nfix, Rtn4r, Kmt2b, Kmt2d, Kif26a, Cep170b, Rfx7, Cdr1, Ncor2, Plekhm2, Lingo1, Bcl9, Brsk1, Srcin1

Study: GSE140565
